Organism: Homo sapiens
Source: Harmonizome dataset NIBR DRUG-seq U2OS MoA Box Gene Expression Profiles
Set type: drug perturbation
Association: gene-drug perturbation associations by differential expression of gene following drug perturbation
Measurement: gene expression by RNA-seq

Increased expression (20):
FKBP1A UCK2 SERP1 PPDPF NLGN1 ECH1 NDUFS7 PRRX2 NDUFB10 SF3B6 CDC20 RRP9 MYL12B EIF5AL1 RPS5 ECI1 RABAC1 VAPA PCOLCE TIMP1

Decreased expression (35):
DHRS2 TMSB10 OXSR1 PGK1 CLIC4 HNRNPDL EIF1 MAGEA3 TWSG1 UMAD1 MORF4L2 MLLT1 SPSB1 EIF3F STMN1 SLC7A8 ZNF749 PDZD11 LUC7L3 PXMP2 TMEM219 CDK4 PPM1A GGH SEPTIN5
CEP41 CNDP2 ZMYM3 FAM171A1 SRPK1 SUGCT DDIAS ATPAF1 FANCI SPAG9

Gene set: CA-64-LT35_1uM
Dose=1uM, N-(3-bromo-4-methylphenyl)-4-(pyridin-4-ylmethyl)phthalazin-1-amine, VEGFR-2 (FLK-1/KDR) Inhibitors;Angiogenesis Inhibitors;Inhibitors of Signal Transduction Pathways targeting KDR (Novartis, 6918616)
Link: https://pubchem.ncbi.nlm.nih.gov/compound/6918616
